Compound: quinethazone
Species: Homo sapiens
Database: DSigDB
Evidence: expression signature from Connectivity Map microarrays

Down in MCF7 cells (1):
- APP (amyloid beta precursor protein)
